# Berbamine (dihydrochloride)_H4

Organism: Homo sapiens
Source: Harmonizome dataset Tahoe Therapeutics Tahoe 100M Perturbation Atlas
Set type: drug perturbation
Association: gene-drug perturbation associations by differential expression of gene following drug perturbation
Measurement: gene expression by RNA-seq

Berbamine (dihydrochloride) perturbation in H4 cell line (Tahoe Therapeutics)

Increased expression (100):
COL6A3 NDRG1 ANXA2 EGFR HILPDA IGFBP3 SDK1 DST TRIO PABPC1 TRA2A GNPDA1 KCNMA1 PDIA3 SF3B1 ZNF395 CLTC RBPJ HELZ CENPF TFG FLNA SLC6A6 FXR1 EIF4H
ALCAM HSPD1 ZNF451 MYOF HSP90AA1 HM13 DGKD GPC6 ADM ETS1 MSN AHR FHIP1A DCLK2 FAM13A USP3 LCORL JMJD1C RAB1A LOXL2 FNIP1 MBNL1 FOSL1 PPFIBP1 RARS1
ANKRD17 MON2 SLC2A1 LOC112694756 UBA6 NBEAL1 RNF220 WDR45B SPTY2D1 CADM1 SURF4 ERRFI1 SLC25A6 PPIA MIMS1 ANXA5 IGF2BP3 RAB2A ABL2 TTC3 HJURP SMC4 TPI1 PLIN2 SEC31A
GDNF AFF4 SFXN1 KMT2C PIK3C2A AP2M1 RLF EIF2AK3 ERO1A SRP54 GDI2 SRRM2 HERC3 SLC7A5 ARRDC3 ESYT2 HNRNPA2B1 NUP58 AKAP9 TMBIM6 ANLN SYAP1 PRELID2 TRAM1 SHB

Decreased expression (100):
GAPDH, NALF1, TMSB10, HSP90B1, MT2A, AHNAK, UBC, ASPH, RPS27A, PDE4D, VIM, HLA-B, KYNU, STC1, HSPA5, SLC7A11, SDC4, HIBADH, CANX, ZC3HAV1, ANKRD11, NLGN1, NFE2L1, NPAS2, NPM1,
B2M, APP, ENO1, TPM4, NAV1, IQCJ-SCHIP1, P4HA2, LRRC49, ANTXR2, PTMA, VEGFA, HSP90AB1, MAST4, CYP1B1, IFI16, ITGA2, BPTF, MCTP2, PHF14, LDHA, PHLDA1, CLMP, CXCL8, WWTR1, RPL28,
CCPG1, ASNS, USP34, EIF4A1, RPL23, ZBTB20, PTPRK, NIBAN1, EXOC4, TPT1, MYL6, DOCK1, MCL1, ARHGAP5, TSC22D1, ZNF638, EIF4G3, RABGAP1L, NAMPT, IFIT3, EHBP1L1, NFE2L2, JUN, RPL4, ARHGAP24,
CALN1, TNFRSF10B, NAP1L1, TNS3, SMURF2, CDC42BPA, MT1X, ROBO2, NAALADL2, RPL37A, GRAMD1B, TIMP1, APBB2, WARS1, TNNC1, ERC2, IMMP2L, SAMD9, UBA2, TPTE, YWHAE, CALU, EHBP1, SLFN5, CD99
